# BRD-K34533029_-666_MCF7_6.0_h_10.0_um

Organism: Homo sapiens
Source: Harmonizome dataset LINCS L1000 CMAP Signatures of Differentially Expressed Genes for Small Molecules
Set type: small molecule perturbation
Association: gene-small molecule associations by differential expression of gene following small molecule perturbation
Measurement: gene expression by L1000 assay

Increased expression (23):
- 1060P11.3
- ACKR3 (atypical chemokine receptor 3)
- APOD (apolipoprotein D)
- CADM1 (cell adhesion molecule 1)
- CD200 (CD200 molecule)
- FEZ1 (fasciculation and elongation protein zeta 1)
- HEPH (hephaestin)
- HMOX1 (heme oxygenase 1)
- IVNS1ABP (influenza virus NS1A binding protein)
- L1CAM (L1 cell adhesion molecule)
- MAB21L2 (mab-21 like 2)
- MAGEA3 (MAGE family member A3)
- MAGEA6 (MAGE family member A6)
- MICAL2 (microtubule associated monooxygenase, calponin and LIM domain containing 2)
- NEDD9 (neural precursor cell expressed, developmentally down-regulated 9)
- NXN (nucleoredoxin)
- PRAME (PRAME nuclear receptor transcriptional regulator)
- RND3 (Rho family GTPase 3)
- SAMD4A (sterile alpha motif domain containing 4A)
- SDC3 (syndecan 3)
- SLC6A8 (solute carrier family 6 member 8)
- STX3 (syntaxin 3)
- THBS1 (thrombospondin 1)

Decreased expression (18):
- ASCL1 (achaete-scute family bHLH transcription factor 1)
- AZGP1 (alpha-2-glycoprotein 1, zinc-binding)
- CPM (carboxypeptidase M)
- DHRS2 (dehydrogenase/reductase 2)
- GNG11 (G protein subunit gamma 11)
- H1-0 (H1.0 linker histone)
- KRT14 (keratin 14)
- LRRC17 (leucine rich repeat containing 17)
- MARCKS (myristoylated alanine rich protein kinase C substrate)
- MET (MET proto-oncogene, receptor tyrosine kinase)
- NR2F1 (nuclear receptor subfamily 2 group F member 1)
- PTGES (prostaglandin E synthase)
- RAB25 (RAB25, member RAS oncogene family)
- SET (SET nuclear proto-oncogene)
- TACSTD2 (tumor associated calcium signal transducer 2)
- TCN1 (transcobalamin 1)
- TLR4 (toll like receptor 4)
- TPD52 (tumor protein D52)
